Perturbed factor: CCNB1 (DataSet_03_035)
Organism: Homo sapiens
Source: KnockTF
Method: differential expression after knockdown or knockout of a transcription factor or cofactor; direction is not given

Most changed genes, in the source's order (500):
H2BC4, APOD, NFKBIZ, KCNE4, NR1D2, PCDH8, FGF13, CCNB1, IFI6, SKA1, FOXA1, FOXI1, BST2, HPDL, MALAT1, RAI14, CA11, BAX, NCEH1, CYP4X1, TMEM45A, MYPOP, H3-3A, AGR3, BLNK,
H2BC17, RBMXL1, P2RX5, ABCA12, SYBU, PAK6, CCDC78, MAP1S, PSENEN, DUSP9, CXCR4, CTF1, APCDD1, C17orf67, HINT3, NTRK1, CPLX1, PPM1M, HACE1, SGO2, TWNK, ZNF484, RLN2, MTCP1, LIN52,
ANO8, CALCR, FOXJ1, FNDC8, MYBPC2, GGT5, MSC, BSG, ENC1, WNT8B, GZMH, UHMK1, H3C2, NR4A2, SRMS, DNAJB6, DUSP4, RPP25, CST1, BARX1, POLR1G, C6orf141, FSD1, SLC4A3, IL4I1,
ZNF100, TBX15, TGM7, IGF1R, PHOSPHO2, RBM4, SPATA2, INPP5E, STAR, PELP1, FHOD1, TRIM23, PPRC1, ZBTB41, STT3A, TPRA1, DNAJB14, POC1B, DNAJC3, AK3, TEX2, TSPAN4, ID1, CAV1, CAB39L,
ATP6V0A4, SCNN1B, ADCY8, ASCL1, UGT2B15, FHL2, CD14, UBE2E2, ZNF526, LAMB1, TUBB6, KIF23, ITM2A, DEFB123, SHPRH, FICD, CBX7, WASHC4, AKR1C3, GDPD1, HTR1D, HS3ST3A1, ADORA2B, P3H4, SAXO6,
PGBD5, TRIM17, TXNDC16, JSRP1, ALDH1A3, LOC730101, TMEM192, UAP1L1, TLX1, MRFAP1L1, ZNF879, FADS2, NKX3-2, OSGIN1, CASKIN2, CPEB4, HECTD3, MORF4L2, CLGN, PKIB, NFKB1, XAB2, MYEOV, ZNF669, NKAIN1,
FLJ16779, KLK6, GDAP1L1, H4C5, SPDYE2, MAD2L2, ADD3, DISP2, XRCC3, TOX2, ANKRA2, RBBP5, MMEL1, ZFP41, HSBP1L1, PRDX5, FIMP1, SCIN, TM4SF5, IQCC, AS3MT, PSCA, PLBD1, SASH1, KIAA1614,
BCAR4, RGL4, FLJ13224, DPH2, LRP8, GPX3, NDN, LAMC1, NRIP1, CHRM4, ZNF217, MYH1, TATDN3, RRS1, ADAMTS14, FOXA3, NANP, PCNA, HERC2, ENPP5, ADAMTS1, FUT1, BAG2, HCK, TMEM132C,
CPNE2, RFPL3, DNAJC7, GEMIN5, CPE, RAB3A, PSD, JAKMIP1, FOXO4, HAPLN1, KIF26A, ZNF618, CYP11B2, PLEKHH1, BATF2, GPRC5B, RILPL1, CHCHD10, LIAS, HHAT, NETO2, ZNF793, PLPP3, CRIP3, MUC16,
TAF1A, C15orf40, ARG2, SPPL2A, ZNF566, SPAST, RCOR2, POP1, CCDC137, ADAMTSL2, GABBR2, NSF, SNRNP200, SOD3, AMPD2, MMP13, LDHAL6A, CTSF, NCK2, HTRA1, CELA2B, CTBS, MICALL1, ZYX, BEND3,
SCAMP1, CPT1C, ZBTB12, GYS1, LOC200772, ACSL1, BRCA2, BMS1, EIF3C, OR1A1, LINGO1, DDX4, FOXD1, SERPINH1, BYSL, ANGPTL6, CCNG2, OOEP, NKD2, RHBDF2, ERC2, SAC3D1, EID2B, MARCKS, GPR63,
ERAL1, TCF15, KRT24, SFXN1, ZNF530, LZTR1, KCNK13, ADAD2, S100A2, C14orf93, USHBP1, PRPF38B, ALDH3B2, CDX2, TRIM26, FOXL2, ADCY3, AP1S1, SAXO1, SLC38A5, DNAAF8, WWC3, CGREF1, GBF1, GLP2R,
FLNC, NALF2, ZNF516, SMAD7, COL17A1, OIT3, MAPK7, PIN1, SEMA3G, ARHGAP27P1, CBFA2T3, BSN, JAG2, PLS1, ZMYND19, CS, VRTN, WNT2B, FAM167B, PTGER2, RAI2, MYO1H, UBASH3A, IL25, GPD2,
RPAP1, IL34, NRSN1, TLE2, SUSD3, PMVK, DNAJC14, FSTL3, PUS7, TMT1B, ELP2, DEPDC1B, DMRTA1, SPMAP1, STK16, ZNF148, MAGEA10, BIRC6, NKAP, NPY1R, MAP3K8, CDKN2B, AXIN1, H2AC17, MARCO,
ANKRD13B, ABHD14B, GRIN3B, KCNQ1DN, RPPH1, CCDC126, CAMK1, NMBR, ZNF318, DIO1, KIF2B, RCN1, TUT1, GPR137C, PRKAR2B, RWDD4, PIK3C2B, MID1IP1, NME4, MEX3B, CYB5D1, RHOBTB1, INSIG2, C2CD2, L1CAM,
ABHD15, KRT16, ANKRD12, PCLAF, ADGRD2, SULT1C4, LAD1, ACOT8, PRIMA1, RNASE6, CEMP1, TMEM39B, WASF3, CXCR2, RASEF, MAPKAPK5, NKAIN2, MYH9, NHLRC3, KLHL28, FXYD6, LYSMD2, NPY, DNM1, SNAPC2,
SNRNP40, MATCAP1, ZNF646, CCR3, CARD6, CSTF3, ZXDB, TFF1, MYLK2, CYB5D2, RDH12, ODAD4, METTL2B, DNAJC17, ARL9, AACS, SGMS1, FOXD2, ADRA2A, BBX, SLC28A1, NOS3, IFNA21, MCOLN2, LOC284648,
CEP350, LRG1, GPHA2, EMX1, NLRX1, TLR5, ID2, SPINK5, HOXD11, IRX5, NOL10, SOX11, TFF3, ZMYM1, CELSR3, STX1B, PRSS37, KLHDC3, GPR162, RBM12B, AADAT, SAMD8, KRTAP9-9, ADCK1, EGR2,
PPID, AA06, LDLRAD3, FAAH2, CENPH, WSB1, SH3GL1, RIOK1, ATRX, SLC25A23, TAGLN3, LOC285768, HOXA4, ZNF671, NFXL1, GOLGA7B, GBP3, PAGE5, TLCD3A, CLEC3A, SYNPO, HMX1, STK32C, NKAPP1, VAV3,
CYMP, MED1, PDCD2L, ACR, TP53INP2, CKS2, TXNIP, HMGN5, TUBB3, ADGRF4, RRAGD, SPIN1, NOP2, ATP7B, CC2D1B, NELL2, ERAP1, MAK16, TTC27, IGSF8, HMMR, PCBP1, RNF43, MBOAT1, ADGRA1
